Organism: Homo sapiens
Source: Enrichr library LINCS L1000 Chem Pert
Set type: genes differentially expressed after treatment with a drug or compound
Resource: https://clue.io/

Up-regulated or higher (61):
- DTL (denticleless E3 ubiquitin protein ligase adapter)
- TMPRSS3 (transmembrane serine protease 3)
- SYTL2 (synaptotagmin like 2)
- DPT (dermatopontin)
- DDX31 (DEAD-box helicase 31)
- CPNE3 (copine 3)
- BRD3OS (BRD3 opposite strand)
- NCR1 (natural cytotoxicity triggering receptor 1)
- GJB3 (gap junction protein beta 3)
- ANKRA2 (ankyrin repeat family A member 2)
- NAXD (NAD(P)HX dehydratase)
- FOXC2 (forkhead box C2)
- CEP104 (centrosomal protein 104)
- CBFA2T2 (CBFA2/RUNX1 partner transcriptional co-repressor 2)
- HIC2 (HIC ZBTB transcriptional repressor 2)
- CDC25B (cell division cycle 25B)
- DUSP6 (dual specificity phosphatase 6)
- CMPK1 (cytidine/uridine monophosphate kinase 1)
- AAK1 (AP2 associated kinase 1)
- NPR2 (natriuretic peptide receptor 2)
- PLPBP (pyridoxal phosphate binding protein)
- ATP6V0E1 (ATPase H+ transporting V0 subunit e1)
- CDC14A (cell division cycle 14A)
- MARS1 (methionyl-tRNA synthetase 1)
- NR2E3 (nuclear receptor subfamily 2 group E member 3)
- ANP32A (acidic nuclear phosphoprotein 32 family member A)
- ART3 (ADP-ribosyltransferase 3 (inactive))
- ATP5F1D (ATP synthase F1 subunit delta)
- UBQLN2 (ubiquilin 2)
- KCNK5 (potassium two pore domain channel subfamily K member 5)
- BATF (basic leucine zipper ATF-like transcription factor)
- CCR9 (C-C motif chemokine receptor 9)
- TM4SF1 (transmembrane 4 L six family member 1)
- ARHGAP19 (Rho GTPase activating protein 19)
- JPT2 (Jupiter microtubule associated homolog 2)
- DCAF11 (DDB1 and CUL4 associated factor 11)
- ATF4 (activating transcription factor 4)
- TOMM70 (translocase of outer mitochondrial membrane 70)
- CCND3 (cyclin D3)
- EPHB2 (EPH receptor B2)
- CASP1 (caspase 1)
- MFNG (MFNG O-fucosylpeptide 3-beta-N-acetylglucosaminyltransferase)
- SYDE1 (synapse defective Rho GTPase activating protein 1)
- AOX1 (aldehyde oxidase 1)
- CMAS (cytidine monophosphate N-acetylneuraminic acid synthetase)
- IL1R2 (interleukin 1 receptor type 2)
- DDX28 (DEAD-box helicase 28)
- IFNGR1 (interferon gamma receptor 1)
- CLPX (caseinolytic mitochondrial matrix peptidase chaperone subunit X)
- ABCF2 (ATP binding cassette subfamily F member 2)
- DSG2 (desmoglein 2)
- P2RY2 (purinergic receptor P2Y2)
- ZNF768 (zinc finger protein 768)
- PTPRC (protein tyrosine phosphatase receptor type C)
- CYLD (CYLD lysine 63 deubiquitinase)
- KCNA3 (potassium voltage-gated channel subfamily A member 3)
- NPFFR1 (neuropeptide FF receptor 1)
- INTS9 (integrator complex subunit 9)
- CLEC16A (C-type lectin domain containing 16A)
- NR3C1 (nuclear receptor subfamily 3 group C member 1)
- MAB21L1 (mab-21 like 1)

Down-regulated or lower (58):
LINC01565, BCLAF1, EMX1, HAT1, HNRNPL, ATF5, ATF7IP, ABCC8, CHD7, FLT1, ETV5, RMC1, AKTIP, FBXW10B, ASCL1, CD58, GNG5, SHTN1, ATP7A, CACNB1, H3C11, SLITRK2, ABCC6, UBR7, FAS,
ADAMTS8, CDK1, SPAG7, DUSP4, ZNF813, DPYSL4, CAPN10, ZNF821, ARHGAP35, COL11A1, EVA1B, CLCNKB, ARIH2, VCAN, DAXX, RAB11FIP2, ADM, HMGCS1, COL4A3, RRN3, ABCF2, BICC1, DRD1, RAB27A, COMT,
CSGALNACT2, MELK, SQLE, XRCC6, CRB1, ATXN7L1, FAM120A, ADGRB3

Set: CPC017 HEPG2 6H-gr 127935 hydrochloride-10.0
